Set: Belumosudil (mesylate)_AN3 CA
Species: Homo sapiens
Database: Harmonizome dataset Tahoe Therapeutics Tahoe 100M Perturbation Atlas
Description: Belumosudil (mesylate) perturbation in AN3 CA cell line (Tahoe Therapeutics)
Set type: drug perturbation
Association: gene-drug perturbation associations by differential expression of gene following drug perturbation
Measurement: gene expression by RNA-seq

Increased expression (100):
- CADM2 (cell adhesion molecule 2)
- GBE1 (1,4-alpha-glucan branching enzyme 1)
- MYOF (myoferlin)
- HSP90AA1 (heat shock protein 90 alpha family class A member 1)
- TSHZ2 (teashirt zinc finger homeobox 2)
- SAMD4A (sterile alpha motif domain containing 4A)
- EGR1 (early growth response 1)
- IMMP2L (inner mitochondrial membrane peptidase subunit 2)
- INTS6 (integrator complex subunit 6)
- RPL4 (ribosomal protein L4)
- CRIM1 (cysteine rich transmembrane BMP regulator 1)
- ASPH (aspartate beta-hydroxylase)
- HMGA2 (high mobility group AT-hook 2)
- RABGEF1 (RAB guanine nucleotide exchange factor 1)
- THSD4 (thrombospondin type 1 domain containing 4)
- RAD51B (RAD51 paralog B)
- PRELID2 (PRELI domain containing 2)
- GPRC5A (G protein-coupled receptor class C group 5 member A)
- AGAP1 (ArfGAP with GTPase domain, ankyrin repeat and PH domain 1)
- PSD3 (pleckstrin and Sec7 domain containing 3)
- RAB7A (RAB7A, member RAS oncogene family)
- GPC6 (glypican 6)
- KDM4C (lysine demethylase 4C)
- DCBLD2 (discoidin, CUB and LCCL domain containing 2)
- SREBF2 (sterol regulatory element binding transcription factor 2)
- PDE10A (phosphodiesterase 10A)
- ARIH1 (ariadne RBR E3 ubiquitin protein ligase 1)
- ZSWIM6 (zinc finger SWIM-type containing 6)
- ASH1L (ASH1 like histone lysine methyltransferase)
- FN1 (fibronectin 1)
- LARP4B (La ribonucleoprotein 4B)
- ASAP1 (ArfGAP with SH3 domain, ankyrin repeat and PH domain 1)
- AKAP12 (A-kinase anchoring protein 12)
- DOCK1 (dedicator of cytokinesis 1)
- GFPT2 (glutamine--fructose-6-phosphate transaminase 2)
- OGDH (oxoglutarate dehydrogenase)
- CAMK2D (calcium/calmodulin dependent protein kinase II delta)
- PCDH7 (protocadherin 7)
- NSD3 (nuclear receptor binding SET domain protein 3)
- HIVEP2 (HIVEP zinc finger 2)
- ABTB2 (ankyrin repeat and BTB domain containing 2)
- MBD5 (methyl-CpG binding domain protein 5)
- H1-0 (H1.0 linker histone)
- AGO3 (argonaute RISC catalytic component 3)
- LPP (LIM domain containing preferred translocation partner in lipoma)
- CHKA (choline kinase alpha)
- NPAS2 (neuronal PAS domain protein 2)
- CD55 (CD55 molecule (Cromer blood group))
- PARD3B (par-3 family cell polarity regulator beta)
- BHLHE40 (basic helix-loop-helix family member e40)
- EFNA5 (ephrin A5)
- PTPRM (protein tyrosine phosphatase receptor type M)
- OPHN1 (oligophrenin 1)
- NFKB1 (nuclear factor kappa B subunit 1)
- FAM193A (family with sequence similarity 193 member A)
- FHIT (fragile histidine triad diadenosine triphosphatase)
- ITGA2 (integrin subunit alpha 2)
- LRRC23 (leucine rich repeat containing 23)
- BBS9 (Bardet-Biedl syndrome 9)
- ADIPOR2 (adiponectin receptor 2)
- LMO7 (LIM domain 7)
- NBEAL1 (neurobeachin like 1)
- PDLIM5 (PDZ and LIM domain 5)
- DST (dystonin)
- ACBD6 (acyl-CoA binding domain containing 6)
- HSPH1 (heat shock protein family H (Hsp110) member 1)
- ZNF532 (zinc finger protein 532)
- AGPAT4 (1-acylglycerol-3-phosphate O-acyltransferase 4)
- PITPNC1 (phosphatidylinositol transfer protein cytoplasmic 1)
- SKI (SKI proto-oncogene)
- DENND1A (DENN domain containing 1A)
- TIAM2 (TIAM Rac1 associated GEF 2)
- GMDS (GDP-mannose 4,6-dehydratase)
- DSPP (dentin sialophosphoprotein)
- GLIS3 (GLIS family zinc finger 3)
- SEC31A (SEC31 homolog A, COPII component)
- SGMS2 (sphingomyelin synthase 2)
- EHBP1 (EH domain binding protein 1)
- CLIP1 (CAP-Gly domain containing linker protein 1)
- RUNX1 (RUNX family transcription factor 1)
- NACA (nascent polypeptide associated complex subunit alpha)
- PPP1R15A (protein phosphatase 1 regulatory subunit 15A)
- SNX14 (sorting nexin 14)
- AASS (aminoadipate-semialdehyde synthase)
- IGF2 (insulin like growth factor 2)
- IFI16 (interferon gamma inducible protein 16)
- KANSL1L (KAT8 regulatory NSL complex subunit 1 like)
- MSH4 (mutS homolog 4)
- PSEN1 (presenilin 1)
- NFAT5 (nuclear factor of activated T cells 5)
- VOPP1 (VOPP1 WW domain binding protein)
- MAGI2 (membrane associated guanylate kinase, WW and PDZ domain containing 2)
- CCND1 (cyclin D1)
- MTAP (methylthioadenosine phosphorylase)
- RBBP6 (RB binding protein 6, ubiquitin ligase)
- SEMA3C (semaphorin 3C)
- IFRD1 (interferon related developmental regulator 1)
- SAV1 (salvador family WW domain containing protein 1)
- PILRA (paired immunoglobin like type 2 receptor alpha)
- EPC2 (enhancer of polycomb 2)

Decreased expression (100):
MEST VIM HSP90AB1 PTMA GAPDH PEG10 PCBP2 HSP90B1 PABPC1 MED13L EEF2 ZEB1 CENPF NFIB COL1A2 PHIP SRPK2 CANX ZNF292 TOP2B HMGB2 ENAH HNRNPA2B1 PCM1 LDHA
HNRNPU QKI PDIA3 TM9SF3 SEPTIN11 PRRC2C MATR3 NFIA FUT8 TPK1 NAP1L1 KMT2C MKLN1 BCOR NIPBL CALR MEOX2 RBM25 CTNNA1 NUCKS1 RAD21 HNRNPA1 RPS27A KHDRBS1 ZFAND3
SFTPA2 UBC MARCHF6 RPS3 SSBP2 TMSB10 RPLP1 TRA2A GOLGA4 NAMPT ARL6IP1 DLG1 CENPE FUBP1 PDIA6 UBR5 EEF1G CSDE1 SREK1 PTP4A2 RPS6 MKI67 TUBB HSPA9 RPL23
ARID2 CKAP5 KPNB1 LOC112694756 POU2F1 TOP2A TMSB4X RACK1 HNRNPH3 YBX1 MIB1 ITGAV TBL1XR1 MNAT1 SCD PUM2 USP9X ZNF148 PGK1 CBX3 SCARB2 TAF15 TNPO1 KIF11 RPL26
